PC12 Htt-Q74 Vs PC12 Htt-Q23 Upon 48 H Of Induction PMID28499347
Homo sapiens, Enrichr library HDSigDB Human 2021

Study: PMID:28499347
Set type: gene signatures collected for Huntington's disease research
Resource: https://www.hdinhd.org/

Genes (726):
IFT80 PCOLCE2 CELF3 CYTH3 ATP6V1B2 GALNT14 AGTR2 PLBD2 STIM2 ZFAND6 AFG2B TMEM86A MICALL2 GALK1 TRIM54 BET1L ACSF3 CYP4F3 FYB1 CRYAB KCNIP3 EPHX1 PPP2R5A GALNT11 PCDHA5
QRSL1 TK1 NTSR2 NPY1R PPP1R3B ANKH DGKH KCNG2 CYB561 PDLIM4 ARHGEF28 LETM2 CHRNA5 DLG5 TMEM178A CDK18 COX4I2 DDC RET RBM4 A3GALT2 EPHX2 LMBR1 CEBPB LANCL1
RBFOX3 KCNC4 GATAD1 LUC7L CD9 ABCA7 FADS2 TDRD5 CBLN1 SLCO4A1 RCC2 BHLHE40 ARMC9 HSPA2 POLR1A LY6D FAM20C KLHDC8B GADD45A SOCS3 CCDC174 ARSA PINLYP CDCA7 PARVA
DBH SIPA1L2 FAM86B2 ARHGEF3 DIPK1A LPCAT2 RGS13 TGIF1 ENAH TAGLN2 ERO1B ADPRM GABARAPL1 FXN KPNB1 RARA CRAT IL20RA KRT8 TEAD1 VNN1 SMARCD2 BCL2L1 CFAP53 RFT1
ADM BICC1 CYP4F12 SMIM14 SMPD2 RPH3AL TYW3 AKAP14 STRADA ACOT1 PIGV GLRX TMEM255B SIL1 AKAP8L PASK CHST1 LPL ECI1 KIF26A CDC6 ABRACL BRINP2 SLC26A11 SNCG
TMEM243 DGAT1 SPINT2 MGMT UROS G0S2 ZBED5 AP3S1 FASTK CHRNB4 FAM13A SDK2 CLPB VAV2 SMPD1 NINJ1 FAM171A1 ABRAXAS1 EGLN3 SERPINF1 ASPHD2 S100A3 SLC31A1 SPEM1 SLC66A1
IER2 STON2 C1QTNF2 KCTD13 HNRNPDL LRRC42 RBP4 TMEM121 FAM89B SIRT4 STARD3NL RCE1 ARNT2 MYCN SERPINE1 CYP4F11 SYT17 CRYL1 PSTK SCX ORC6 ITGA3 LIPT2 METAP1D ITPK1
TMEM63C CLK4 TDRKH PPFIA2 ABHD2 MIS18A KLF16 LDHB ATOH8 ELOF1 PTBP3 CACNB1 MAB21L4 CHCHD2 RASSF7 TAF12 SCUBE1 IVD PPP2R5C THAP4 SSC4D PKDCC TJP3 PHOX2A CTH
CEP41 TRIQK OLFM1 P2RY12 EPB41L4A TSPEAR FAM86B1 FEM1B ZC2HC1A SLC2A1 KLF10 PRKAG2 PDE3A GPR146 UBA7 BTG2 HABP4 CXCL16 SLC35D3 UNC50 RFESD RGS4 SHC1 CYP4F2 TMEM37
OLFML2B IRF2BPL GJB5 ACY3 GSTA1 RIT1 CAPN3 SOD2 DNAAF4 KNSTRN SLIT3 PLXDC1 COL4A1 RSPH6A CAPSL SPR TMEM132E EGLN1 ISYNA1 CCNY PGM2 SLC29A4 HTRA4 SLC29A1 KLHL35
TMEM147 IFI44L SH3YL1 HUS1 PPP1R13B SSBP4 PELO ECE2 SLC22A10 GALNT9 CORO1A NT5DC2 PPFIBP2 SLC22A9 CDKN1C DIXDC1 FBXO45 DOK4 GPX8 SCN3B DESI1 ATG7 C2CD4B PTPN18 CRYBB2
WNT6 LOXL3 ASL RAI1 PRKN FBXL4 HTATIP2 YPEL3 AJUBA ADD3 SEC61B RADIL GSTK1 NGDN SPP2 GHITM WTIP RANBP6 NOB1 GMPR DNM3 HEATR5A HAND1 NLGN2 SGK2
PHLDA2 RASD2 TLE3 AOPEP ACAT1 IRS2 IL15RA HOMER2 HELQ ETV4 TMEM179B GSTA3 DHX34 SCG5 NSG1 MARCHF3 CENATAC FKBP14 STK32C PI16 CCDC22 CSRNP1 CTRC PARL CYGB
GALNT3 ZFPM1 PPCS RSPH1 CRYM NMRK1 SEZ6L EPB41L5 GOLM1 MMD RNF34 AURKB DYNC2LI1 UTP23 STOX1 RNF217 ACY1 AHSP ABHD14A H1-0 DRC12 HENMT1 SYP EMILIN1 EML5
TMEM51 RRH MDGA1 NIT1 TEX19 TMEM64 KIF26B TMEM54 CA12 GSTA5 BBLN PNOC UBD EMP3 ATAT1 SH3KBP1 NSG2 PLIN5 RAB27A TIPE2 VEGFA RPUSD4 HES1 VAMP1 NDUFV3
CILP SPAG1 SIRT3 MMAB PGAP4 GALM GPR139 PLEKHB1 ZC3H8 PDP1 FBXL20 FAM117B TSPAN1 ZMYND8 ZNF324 MEST PHC2 ARHGEF26 UTP15 ELP6 RSPO1 DUSP1 FOS SDC4 CCDC28A
SLC37A1 EOLA1 IAH1 LCN2 SLC18A1 CYREN SNCA BMP2 MCAM ALAD KIFC3 ACTN1 FAM162A CDK8 ACOT4 DKK3 GATA2 SREBF1 GABRB3 GPR22 SLC25A26 CCL7 RHEB MBIP C1R
H1-3 CXCL14 APOBEC2 HIBCH PIANP DISP2 FAHD2B AKAP11 SCTR HOXD4 MAGIX ABTB1 DRC4 TMEM102 RMI2 STC2 NNMT NRN1 HAND2 FGF11 HTRA2 TUFM CERK CFD TCEA3
NIBAN1 BMP7 WNT10B RAB20 GRK5 PEX5L NHLRC1 SKIDA1 EPAS1 MCM3 SLC9A2 CDC25B SPDL1 OSBPL10 MAN1A2 CDK2AP2 ID1 IGSF9 IQGAP3 SACK1D GSTA2 GSE1 STYXL1 JUND IRF7
HACD1 FAHD2A TMEM220 TESC INPP5J NPPB STAC GMPPA STAP2 CHCHD6 GCH1 LINGO1 TP53INP1 CIMAP2 TLN2 SNAP25 NUDT6 FIGNL1 EFEMP2 MARCHF4 HMX1 AUH TM4SF1 CNDP1 CXXC1
CHCHD2P9 SLC33A2 SNAI2 CSPP1 PATZ1 CDK6 PGF MX1 MIPOL1 RGL2 ATCAY CHRNA3 SLCO3A1 TMEM205 DYNC2I1 MBD1 ASCL1 ANO10 POR KLHDC10 HK2 SLC39A3 IFT122 BDH1 TLE2
DLK1 IFITM3 HMGCLL1 CTSD PRPH E2F1 MAP3K6 GJD2 MACO1 DVL3 VASN RAD52 PARP3 SLC26A4 NIT2 SEMA4C TRIM36 PLXND1 SHISA2 TP53I11 TAP1 LRRC52 PXMP4 MICAL2 CASP6
OTUB2 GOLGA7B MTERF4 MTUS2 RCAN1 TMEM158 OSGIN1 MCUB SERPINB6 TRIM47 OLFML3 FURIN EAF2 SYTL4 TAX1BP3 IFITM2 C2CD4A LMLN GALNT10 PDHB A4GALT BCL2L11 SGSM2 AMPD3 SELENOS
CDO1 CBX2 FARS2 RRAS2 GNAQ PRKCA GSTM5 LTO1 ACOT2 SDHAF4 SPARC LRFN5 TBX4 MTFP1 CCND1 EGFL8 CHAF1A PLCD3 TMEM218 TAPBPL FASN NHEJ1 HMCES APOOL TPD52L1
SNX15 IFITM1 PC OAS1 PLN MAGEH1 CLIC1 PCDH1 TH SNRNP48 ATP1A1 HMGCR KCNMA1 LRPAP1 SGSM3 SGPP2 LITAF ECH1 DDIT4 CLK2 HADH TLX2 SFXN4 ADORA2A HMGCS2
DAGLB SLC22A25 SOX12 AQP11 PCOLCE SQLE RERG MAB21L1 HYAL1 IQCB1 SLC10A4 PLAAT3 FBXW9 TM4SF4 MCCC2 KCNN3 NRN1L IL4R BDH2 TPBGL GALNT6 BOK CD74 TRPV2 SPACA6
NREP LRRC3 CLMN TESMIN CHGB KRT18 ATP6V1G1 SLC35D2 RASL11A DOC2B LZTFL1 GPR160 TSPAN15 HM13 CRELD2 TSKU ASIC4 ASIC1 EOLA2 SEZ6 DUSP5 KCNK3 GABARAPL3 MORN2 INPP1
PLK3 THRA TUB MCM6 SQOR FBXO8 CD24 EXO5 PFKL PROCR SCG2 C1QL1 NUF2 ZFAND2A IKBKB FAM163A FITM2 HOXC8 GRK6 ZNF324B ARMCX6 RASSF6 CELA1 LARGE2 POLD1
FBXO9 COQ8A LCMT1 EPHA8 GRIN2C EEF2KMT ID3 ACTL9 ARL6IP1 FAM222A ABHD5 NGFR H2BC11 LDLRAP1 MX2 PTPRR P2RX2 L3HYPDH GSTM1 ST8SIA1 TMOD4 OSGEPL1 MOCOS TMED3 SMTN
NSFL1C
